Organism: Homo sapiens
Source: Harmonizome dataset Tahoe Therapeutics Tahoe 100M Perturbation Atlas
Set type: drug perturbation
Association: gene-drug perturbation associations by differential expression of gene following drug perturbation
Measurement: gene expression by RNA-seq

Increased expression (100):
- SEMA3A (semaphorin 3A)
- HMGA2 (high mobility group AT-hook 2)
- PDE4D (phosphodiesterase 4D)
- SCD (stearoyl-CoA desaturase)
- HERC4 (HECT and RLD domain containing E3 ubiquitin protein ligase 4)
- NFAT5 (nuclear factor of activated T cells 5)
- RPS12 (ribosomal protein S12)
- ZSWIM6 (zinc finger SWIM-type containing 6)
- ERC1 (ELKS/RAB6-interacting/CAST family member 1)
- LRRTM4 (leucine rich repeat transmembrane neuronal 4)
- JMJD1C (jumonji domain containing 1C)
- ANKRD12 (ankyrin repeat domain 12)
- YAP1 (Yes1 associated transcriptional regulator)
- SLC7A11 (solute carrier family 7 member 11)
- SEMA3C (semaphorin 3C)
- ZBTB20 (zinc finger and BTB domain containing 20)
- NLGN1 (neuroligin 1)
- HDAC9 (histone deacetylase 9)
- VMP1 (vacuole membrane protein 1)
- TENM3 (teneurin transmembrane protein 3)
- EHBP1 (EH domain binding protein 1)
- SLC2A3 (solute carrier family 2 member 3)
- RPS8 (ribosomal protein S8)
- DTNA (dystrobrevin alpha)
- NEBL (nebulette)
- VIM (vimentin)
- PDGFC (platelet derived growth factor C)
- MARCHF4 (membrane associated ring-CH-type finger 4)
- ZFAND3 (zinc finger AN1-type containing 3)
- RPS29 (ribosomal protein S29)
- SERTAD2 (SERTA domain containing 2)
- EXOC6B (exocyst complex component 6B)
- PCDH9 (protocadherin 9)
- ANKRD17 (ankyrin repeat domain 17)
- PITPNC1 (phosphatidylinositol transfer protein cytoplasmic 1)
- PCDH7 (protocadherin 7)
- HIVEP2 (HIVEP zinc finger 2)
- PCBP2 (poly(rC) binding protein 2)
- ANKS1B (ankyrin repeat and sterile alpha motif domain containing 1B)
- RPS3 (ribosomal protein S3)
- TBL1XR1 (TBL1X/Y related 1)
- ARID1B (AT-rich interaction domain 1B)
- MED13L (mediator complex subunit 13L)
- REV3L (REV3 like, DNA directed polymerase zeta catalytic subunit)
- GSK3B (glycogen synthase kinase 3 beta)
- MMP12 (matrix metallopeptidase 12)
- LPP (LIM domain containing preferred translocation partner in lipoma)
- INTS6 (integrator complex subunit 6)
- BPTF (bromodomain PHD finger transcription factor)
- ARL15 (ARF like GTPase 15)
- ANKRD28 (ankyrin repeat domain 28)
- RPL37A (ribosomal protein L37a)
- RAB7A (RAB7A, member RAS oncogene family)
- RPL31 (ribosomal protein L31)
- MBNL1 (muscleblind like splicing regulator 1)
- USP34 (ubiquitin specific peptidase 34)
- DIP2B (DIP2 acetate--CoA ligase B (putative))
- CAMK2D (calcium/calmodulin dependent protein kinase II delta)
- MYPN (myopalladin)
- NRXN3 (neurexin 3)
- CSNK1A1 (casein kinase 1 alpha 1)
- ASH1L (ASH1 like histone lysine methyltransferase)
- PHACTR4 (phosphatase and actin regulator 4)
- DENND5A (DENN domain containing 5A)
- SOS1 (SOS Ras/Rac guanine nucleotide exchange factor 1)
- RAB10 (RAB10, member RAS oncogene family)
- MBD5 (methyl-CpG binding domain protein 5)
- MSRB3 (methionine sulfoxide reductase B3)
- LRBA (LPS responsive beige-like anchor protein)
- PHC3 (polyhomeotic homolog 3)
- CMIP (c-Maf inducing protein)
- RIMS2 (regulating synaptic membrane exocytosis 2)
- RPS23 (ribosomal protein S23)
- CAMKMT (calmodulin-lysine N-methyltransferase)
- KDM2A (lysine demethylase 2A)
- BCHE (butyrylcholinesterase)
- NFIB (nuclear factor I B)
- ZNF638 (zinc finger protein 638)
- VTI1A (vesicle transport through interaction with t-SNAREs 1A)
- AKAP9 (A-kinase anchoring protein 9)
- EPHA5 (EPH receptor A5)
- RPL5 (ribosomal protein L5)
- BCAS3 (BCAS3 microtubule associated cell migration factor)
- XPOT (exportin for tRNA)
- EGFR (epidermal growth factor receptor)
- FBXO11 (F-box protein 11)
- DSCAM (DS cell adhesion molecule)
- FBXL17 (F-box and leucine rich repeat protein 17)
- WWOX (WW domain containing oxidoreductase)
- RTN3 (reticulon 3)
- IGF2BP3 (insulin like growth factor 2 mRNA binding protein 3)
- BRD2 (bromodomain containing 2)
- RPS13 (ribosomal protein S13)
- RPS2 (ribosomal protein S2)
- PRKCE (protein kinase C epsilon)
- PACS1 (phosphofurin acidic cluster sorting protein 1)
- ARHGAP12 (Rho GTPase activating protein 12)
- MAML3 (mastermind like transcriptional coactivator 3)
- CCSER1 (coiled-coil serine rich protein 1)
- LRP6 (LDL receptor related protein 6)

Decreased expression (100):
- TMSB10 (thymosin beta 10)
- BIRC3 (baculoviral IAP repeat containing 3)
- MYL12B (myosin light chain 12B)
- SERPINB2 (serpin family B member 2)
- PTMA (prothymosin alpha)
- NPM1 (nucleophosmin 1)
- IFIH1 (interferon induced with helicase C domain 1)
- HNRNPA2B1 (heterogeneous nuclear ribonucleoprotein A2/B1)
- CUBN (cubilin)
- SMC4 (structural maintenance of chromosomes 4)
- MKI67 (marker of proliferation Ki-67)
- HSP90B1 (heat shock protein 90 beta family member 1)
- HSP90AA1 (heat shock protein 90 alpha family class A member 1)
- H1-0 (H1.0 linker histone)
- ALDH1A1 (aldehyde dehydrogenase 1 family member A1)
- NUCKS1 (nuclear casein kinase and cyclin dependent kinase substrate 1)
- AHNAK (AHNAK nucleoprotein)
- ERRFI1 (ERBB receptor feedback inhibitor 1)
- CALM2 (calmodulin 2)
- CENPF (centromere protein F)
- AREG (amphiregulin)
- RPL35A (ribosomal protein L35a)
- YBX3 (Y-box binding protein 3)
- KDM3A (lysine demethylase 3A)
- TMEM123 (transmembrane protein 123)
- HNRNPU (heterogeneous nuclear ribonucleoprotein U)
- LMO7 (LIM domain 7)
- YBX1 (Y-box binding protein 1)
- ADGRG6 (adhesion G protein-coupled receptor G6)
- CLDN1 (claudin 1)
- ECT2 (epithelial cell transforming 2)
- NAP1L1 (nucleosome assembly protein 1 like 1)
- HSPD1 (heat shock protein family D (Hsp60) member 1)
- RRM2 (ribonucleotide reductase regulatory subunit M2)
- ACTG1 (actin gamma 1)
- EIF4A1 (eukaryotic translation initiation factor 4A1)
- TOP2A (DNA topoisomerase II alpha)
- PTGES3 (prostaglandin E synthase 3)
- PRKDC (protein kinase, DNA-activated, catalytic subunit)
- GAPDH (glyceraldehyde-3-phosphate dehydrogenase)
- RAD21 (RAD21 cohesin complex component)
- CCT5 (chaperonin containing TCP1 subunit 5)
- BIRC2 (baculoviral IAP repeat containing 2)
- HMGB1 (high mobility group box 1)
- ARL6IP1 (ARL6 interacting reticulophagy regulator 1)
- RPS24 (ribosomal protein S24)
- TUBB (tubulin beta class I)
- HNRNPD (heterogeneous nuclear ribonucleoprotein D)
- CANX (calnexin)
- RPL12 (ribosomal protein L12)
- TPX2 (TPX2 microtubule nucleation factor)
- KIF5B (kinesin family member 5B)
- PSMD2 (proteasome 26S subunit ubiquitin receptor, non-ATPase 2)
- ZNF217 (zinc finger protein 217)
- CCT6A (chaperonin containing TCP1 subunit 6A)
- MTAP (methylthioadenosine phosphorylase)
- PA2G4 (proliferation-associated 2G4)
- TM4SF1 (transmembrane 4 L six family member 1)
- CCDC47 (coiled-coil domain containing 47)
- NOLC1 (nucleolar and coiled-body phosphoprotein 1)
- AKAP12 (A-kinase anchoring protein 12)
- CSE1L (chromosome segregation 1 like)
- RPS19 (ribosomal protein S19)
- SMCHD1 (structural maintenance of chromosomes flexible hinge domain containing 1)
- TUBA1B (tubulin alpha 1b)
- MIS18BP1 (MIS18 binding protein 1)
- MDM2 (MDM2 proto-oncogene)
- ITGB1 (integrin subunit beta 1)
- HMGB2 (high mobility group box 2)
- HNRNPAB (heterogeneous nuclear ribonucleoprotein A/B)
- KPNB1 (karyopherin subunit beta 1)
- GCG (glucagon)
- CLTC (clathrin heavy chain)
- YWHAB (tyrosine 3-monooxygenase/tryptophan 5-monooxygenase activation protein beta)
- TFPI (tissue factor pathway inhibitor)
- RPL34 (ribosomal protein L34)
- DDX5 (DEAD-box helicase 5)
- DIAPH3 (diaphanous related formin 3)
- SGO2 (shugoshin 2)
- CCT4 (chaperonin containing TCP1 subunit 4)
- DEK (DEK proto-oncogene)
- SYNCRIP (synaptotagmin binding cytoplasmic RNA interacting protein)
- SLC25A36 (solute carrier family 25 member 36)
- HSPA5 (heat shock protein family A (Hsp70) member 5)
- IL6ST (interleukin 6 cytokine family signal transducer)
- FUS (FUS DNA/RNA binding protein)
- NDC80 (NDC80 kinetochore complex component)
- PGK1 (phosphoglycerate kinase 1)
- TPI1 (triosephosphate isomerase 1)
- RPL23 (ribosomal protein L23)
- HSP90AB1 (heat shock protein 90 alpha family class B member 1)
- RSL1D1 (ribosomal L1 domain containing 1)
- SF3B2 (splicing factor 3b subunit 2)
- PSMA7 (proteasome 20S subunit alpha 7)
- RPL11 (ribosomal protein L11)
- ASPM (assembly factor for spindle microtubules)
- STMN1 (stathmin 1)
- EIF4A2 (eukaryotic translation initiation factor 4A2)
- OLR1 (oxidized low density lipoprotein receptor 1)
- KIF18B (kinesin family member 18B)

Set: Ipatasertib_A-427
Ipatasertib perturbation in A-427 cell line (Tahoe Therapeutics)
